# BRD-K27049948

Organism: Homo sapiens
Source: Harmonizome dataset LINCS L1000 CMAP Chemical Perturbation Consensus Signatures
Set type: small molecule perturbation
Association: gene-small molecule associations by differential expression of gene following small molecule perturbation
Measurement: gene expression by L1000 assay

Increased expression (222):
CYRIA RNASET2 ECHDC2 S100A6 RPIA LILRA2 ADGRA3 SERPINB2 EEF1A1 SH3YL1 CFL1 TXK S100A12 KLK10 FOXO3 ELAVL4 FCGRT CCL23 MMUT MOG MAP2K3 KLF2 TMSB10 SLC17A6 ESM1
MSRA TSPAN14 PRRG4 CPQ FCN1 ITIH2 ZER1 NMU PDPK1 CDH4 HAND2 OPN3 DIAPH2 GNLY MYH8 SHTN1 DDAH1 PEG3 LHCGR PRF1 BPI NLRP3 ITM2B PI3 TGFA
ASRGL1 ZNF787 IGLL1 EPB42 PCYT2 TSPAN13 ADIPOR1 AOAH GPRC5D RAP1B MOBP LTK DPYSL4 SCAMP5 TJAP1 HSPA2 CEACAM8 RBM38 SERPINI1 RTN3 HPCAL4 TRIB2 HAGH TMEM158 TLK2
IL18RAP OAZ2 PARP8 DOC2A SERPINB1 PCYT1B MTERF3 ADAP1 BMP8B RPRM GPATCH2 KLK11 SCGB1D1 IFRD1 TBC1D30 CLC VPS8 IL1B MS4A3 ABCB9 CADPS2 PHLDA2 OTOR KLRF1 AHSP
CSF3 DENND2D KCNE4 MYH15 EPHX2 CXCL3 FST KCTD3 PPP1CC IL1RN RAPGEF4 MARCHF8 RNF123 PLLP MAST1 EIF2AK3 P2RY13 DEFA4 FOXJ3 FOLR3 RNF130 TUBA1C ALAS2 PLAUR SLC25A37
DCAF11 ARG1 ASB6 ATP11B SCARB1 VEGFA CTAGE1 RPS15 H1-10 FLT1 TENT5C EXT2 ALB TUBA1B IL1A NINJ2 FHIT HAO2 SLC31A1 NR1H2 SLC1A5 GMEB1 AFG3L2 TBC1D9 CYP7A1
STOML1 XK LGALS2 PRSS8 P3H2 ATP8A2 LIMK2 GNG3 MICA RAPGEF5 BBC3 GAL3ST1 MPPED2 TIMM44 CDKN2D TMEM121 AREG RNF128 CSNK1E GIPC2 ELAVL2 SLC47A1 VPREB1 IFNW1 SIRT2
FCER1G ADPGK CXCR2 CD320 VPREB3 NDUFV1 MRPS10 TNMD SPAM1 SIGLEC7 CDH15 GRIN2B TACC1 PCTP PGLYRP1 LAMP5 RNF10 SOX5 SLC14A1 PPBP NHS HIVEP1 ZSCAN31 NAV3 PRKACA
MTHFD2L BCL11A SPATA2 ACP3 RPS11 SLC12A9 PEBP1 DPM3 CD7 C1orf115 CBLL1 SERF2 E2F1 FEZ1 CLEC5A CDC34 TBK1 PPT1 PDE4B CTBP2 KLF10 CHODL

Decreased expression (250):
IFT22, ALDH18A1, FHOD1, SERTAD3, CCL22, NEK9, COL1A1, ZNF334, SEM1, LTA, SCARA3, COPZ2, FOXC1, MRE11, MAP4K1, WDR55, ANKRD26, PDZK1, DOCK1, TNFAIP1, DNAAF11, KDM8, NPY6RP, CTSC, SLC66A3,
TBC1D2, MAGEA10, DLX6, TRAF1, POLG2, GMIP, BPTF, TLK1, LIMA1, ANKFY1, CEACAM4, ITSN1, ARL3, MN1, MXRA5, ELN, BATF3, XPC, MKRN3, SLC7A6, CCL17, PTGIR, DUSP10, LRRC32, MAGEA3,
LRBA, PRDM12, MED12, TPBG, SFTPA2, ETHE1, ATXN2, JPT2, SLC5A5, PAXIP1, CAD, TBC1D2B, SLC43A3, CACNG5, C1RL, VPS72, HMGCL, FBLN2, ADAM12, LTBP2, PDE6G, LRP1, EYA3, TNFRSF8, ODAM,
TGIF2, VIPR2, CD80, HOXC13, CEP41, EXOSC7, GLMN, SLC35G2, FHIP2B, RPS10, SLC34A2, FBN1, MCCC2, CETN3, CDR1, MAGEA12, POFUT1, EPHB4, ERICH1, ECH1, MMS19, SEC23IP, DDX52, HTRA2, LOX,
BCL9, ABI2, LRRC61, ID1, CBX1, ORC2, H2BC15, PSG7, UPF3B, HDAC3, RFTN1, CCR5, N4BP3, DONSON, BRD3OS, YEATS2, SH2D1A, MAP3K12, BMP1, ZFHX3, QSER1, ATP5PO, LAGE3, PAM, SERPING1,
HNF1B, LUM, SHOX, ISYNA1, KCND1, PAX2, TXNL4B, ZHX3, DUSP2, ATP7A, MAVS, RNF39, BICC1, TRIP11, CGA, PMCH, NXF2, PDK3, LPAR2, ZNF197, CAMKMT, OR1F1, SLC12A7, HLTF, SULF1,
RORC, ATXN1, SAP30, NIT1, AP2B1, H2BC3, ARL6IP5, KCNIP2, GALNT2, NDUFAF5, UPK1B, APAF1, CLEC2D, NR2C2, PODNL1, TMEM43, IL2RA, PRB4, ZNF587, ID2, FNBP1, KRT17, PTPN13, TMEM143, PSMC4,
PDCD6, ARID3A, AKAP13, FLVCR2, ATP8B2, LY6G5C, LRCH3, ANKZF1, RFX3, DOCK2, UBL4A, IFNA6, IL27RA, SSB, RARS1, PDHB, HOXB3, HOXC10, MRTFB, PCMT1, PRB3, TTC33, BATF, PSMB5, MATN1,
PLXNA3, RAD50, CFAP298, FAT4, BBOF1, MSH3, NYNRIN, CACNB4, PKD1, PEF1, TP53I3, SFTPC, DHX38, RPL32, ENTPD1, FOXD1, CDC123, STARD13, DNAJC16, JAM2, H2AC13, CPD, HTR2B, PRPF40A, MC1R,
GRB7, PLCB2, FAM124B, SCCPDH, ARHGEF15, TDRD12, MBIP, OBSL1, TARBP2, CARD14, TRIM5, CCT6A, SCD, HOXC11, TP53, CPLANE1, COQ9, GDF5, KBTBD4, HAUS4, TPGS2, TUBA4B, STRA6, DDX60, TMEM231
